# CPC006 SW620 6H-sb 216763-10.0

Organism: Homo sapiens
Source: Enrichr library LINCS L1000 Chem Pert
Set type: genes differentially expressed after treatment with a drug or compound
Resource: https://clue.io/

Up-regulated or higher (32):
- HOMER2 (homer scaffold protein 2)
- PIN1P1 (peptidylprolyl cis/trans isomerase, NIMA-interacting 1 pseudogene 1)
- NR2E3 (nuclear receptor subfamily 2 group E member 3)
- EXT1 (exostosin glycosyltransferase 1)
- MCTP1 (multiple C2 and transmembrane domain containing 1)
- HUS1 (HUS1 checkpoint clamp component)
- IL1R2 (interleukin 1 receptor type 2)
- ITGB4 (integrin subunit beta 4)
- PVR (PVR cell adhesion molecule)
- KCTD14 (potassium channel tetramerization domain containing 14)
- MBNL1 (muscleblind like splicing regulator 1)
- ABCF2 (ATP binding cassette subfamily F member 2)
- LILRB3 (leukocyte immunoglobulin like receptor B3)
- KCNF1 (potassium voltage-gated channel modifier subfamily F member 1)
- BGN (biglycan)
- SH3BP5 (SH3 domain binding protein 5)
- PATJ (PATJ crumbs cell polarity complex component)
- KCNJ12 (potassium inwardly rectifying channel subfamily J member 12)
- HNRNPA3 (heterogeneous nuclear ribonucleoprotein A3)
- HGD (homogentisate 1,2-dioxygenase)
- BNC2 (basonuclin zinc finger protein 2)
- PTPRJ (protein tyrosine phosphatase receptor type J)
- INHBE (inhibin subunit beta E)
- ACTL7A (actin like 7A)
- CDC40 (cell division cycle 40)
- ANKRA2 (ankyrin repeat family A member 2)
- TMEM74B (transmembrane protein 74B)
- HDGFL3 (HDGF like 3)
- SRCAP (Snf2 related CREBBP activator protein)
- ETHE1 (ETHE1 persulfide dioxygenase)
- ZNF83 (zinc finger protein 83)
- NRG1 (neuregulin 1)

Down-regulated or lower (39):
ANKRD10, AOAH, ARHGAP25, ARHGEF6, ATP6V0E2, BLNK, BLOC1S1, CALML3, CCL5, CD40, CD7, CRYZ, DAXX, DENR, DLGAP1, EHD2, EHMT1, ETF1, ETNK1, FAM163A, FAM53B, FUBP1, GPD2, HDAC6, LOC100134713,
LSR, MCOLN1, NOSIP, NRSN2, OXCT1, OXSM, PIN1, PKP3, PODNL1, PRKAR1B, RAC2, RASGRF1, RECK, TFDP1
